Retinoic acid_HS-578T
Homo sapiens, Harmonizome dataset Tahoe Therapeutics Tahoe 100M Perturbation Atlas

Retinoic acid perturbation in HS-578T cell line (Tahoe Therapeutics)

Set type: drug perturbation
Association: gene-drug perturbation associations by differential expression of gene following drug perturbation
Measurement: gene expression by RNA-seq

Increased expression (100):
COL6A3, CDH13, SPOCK1, PSD3, FBN1, EXT1, FNDC3B, HSPA5, AHNAK, ZBTB20, ASPH, LPP, SMYD3, PDLIM5, SEMA5A, HIVEP2, ZFAND3, PTK2, NKAIN3, KCNMA1, COL5A1, VCL, PRELID2, CADM1, NALF1,
ASAP1, ATXN1, CLIC4, ZSWIM6, CTNNA1, ADAMTS6, DCBLD2, NHS, GBE1, GRB10, TRIO, MAGI2, ZCCHC7, MACF1, ZC3HAV1, GSK3B, CAMTA1, TRPS1, COL7A1, MBNL1, LHFPL2, PDIA5, DPYD, UBR4, DOCK5,
ANKRD11, HMGA2, PLEC, HDAC9, GLIS3, VMP1, RABGEF1, INTS6, EEF2, HDLBP, ARHGAP35, HMCN1, SPDYA, NAV2, PTPRG, RERE, CALR, FNIP1, CDK13, ATP13A3, COG5, HYCC1, IQGAP1, TTC3, SEC61A1,
AGO2, ZNF644, IARS1, GFPT1, RIGI, UBC, KLF12, VEGFC, CNTN5, EIF4G3, FMNL2, CALU, EDIL3, VPS13B, PICALM, TBC1D22A, BRIP1, ITPR1, DYNC1H1, RAD51B, TFG, NEK10, SOD2, SLC4A7, GNAI3

Decreased expression (100):
MT2A, NDRG1, GAPDH, TGFBI, SERPINE1, VEGFA, CD44, RPS6, FTL, IGFBP3, HSP90B1, IER3, STC1, RPS2, B2M, SPARC, LGALS1, S100A9, VIM, EIF1, RPS8, RPL35A, PTMA, HILPDA, HLA-B,
ITGA2, TMSB10, MT1X, LOXL2, ERRFI1, F3, RPL11, RPL7, HSP90AA1, RPL37A, MTSS1, STAT1, ADM, IGFBP7, ARRDC3, BHLHE40, YWHAZ, ALCAM, RPS19, TPT1, RPLP2, COL1A2, RPS12, RPL12, UQCRB,
CXCL8, LTBP1, RPL30, RPL19, RPS13, CENPF, ELL2, PSMA7, IFI6, RPL36, RPLP1, TIMP1, SERPINE2, RPL28, ACTG1, RPL5, RPS14, TOP2A, RPL17-C18orf32, S100A10, HLA-A, HAS2, KMT2E, MARCKS, RLF,
FAM162A, CALM2, RPL9, NAMPT, RPL37, POTEF, H3-3B, ECE1, IRF1, RPL26, LDHA, RACK1, DEPP1, ZNF292, LOC102724023, RPL32, RPL23, RPS3, UGCG, RPL34, TNIP1, RPL8, PNRC1, RPS16, BNIP3
